PROKR1 knockdown 96h HA1E
Homo sapiens, Enrichr library L1000 Kinase and GPCR Perturbations

Set type: genes differentially expressed after knockdown, knockout, mutation or overexpression of the named gene
Resource: https://clue.io/

Up-regulated or higher (300):
ABCA2, ACAD10, ACBD3, ACIN1, ACYP1, ADAM2, AEN, AGPAT4, AK4, ALDH1L1, ALDH6A1, ANGPT4, APAF1, APOO, ARHGDIA, ARHGDIG, ARMCX3, ARMH3, ASB1, ATP10D, ATP4B, ATP9B, ATXN2L, ATXN3, BBC3,
BCAN, BCL10, BCL2, BCL2L10, BCL7A, BDNF, BICRA, BLK, BMP8B, C13ORF41, C14ORF56, C6orf120, CACNG1, CAPN10, CARD14, CBLIF, CBX8, CCDC70, CCDC93, CCT8L2, CDC6, CDK13, CDK5R1, CDKN2B, CDS1,
CEACAM4, CEND1, CES1P1, CETN3, CGA, CLDN16, CLXN, CNGA3, CNOT8, CNOT9, COL4A3, COMMD10, COX15, CSTF2T, CYP19A1, CYP2C8, DCAF8, DCTD, DESI2, DHRS2, DNAAF8, DNAI2, DNM2, EDC3, EEA1,
EFNA5, EGF, EGR1, ENOX1, EPS8L1, ERC1, F2RL2, FAM13C, FAM174B, FAM224A, FAM53C, FAM76A, FBRS, FBXW4, FEM1B, FH, FKBP14, FKBP1A, FKBP6, FKSG49, FKTN, FNDC11, FOXJ1, GABRB1, GAPDH,
GATA3, GINS2, GLCE, GLRB, GPR135, GPR25, GPR45, GPR88, GRPEL1, GRTP1, GTPBP1, H2AC4, H2BC12, H2BC13, HAO1, HDAC1, HMMR, HNRNPU, HOXA7, HP, HRH2, HS6ST1, HSD3B1, HSP90B1, HTN1,
ID2, IFNA1, INPP4A, INTS9, IQCC, IRF5, JUND, KAZALD1, KCNH4, KCNJ6, KDELR1, KIR3DL3, KIR3DX1, KLF11, KLF17P1, KRT35, KRT36, LARP4B, LDHAL6B, LENEP, LIG3, LMF2, LOC100287483, LOC145678, LOC257152,
LOC79999, LPIN1, LSS, LTB4R, MAP2K5, MAP4K4, MCC, ME2, MFF, MLL4, MLLT10, MOB3B, MRPL41, MTMR8, MUC3A, MUC7, MYO7A, NAT9, NCOA3, NDP, NEK9, NEU2, NFASC, NPPB, NR1H2,
OARD1, OFD1, OPA3, OR2F2, OR3A3, OR51E2, OR7C1, PARVB, PBRM1, PBXIP1, PCDHA9, PCM1, PCSK6, PDCD6IP, PDLIM5, PGM3, PHACTR2, PIP4K2B, PKIG, PKNOX1, PLA2R1, PLD2, PNPO, POLG2, POLH,
POTEKP, PPID, PPM1D, PPP1R3D, PPP2R5D, PPP5C, PRDM8, PREP, PRKAG2, PRR34, PTPN21, QKI, R3HCC1L, RAB35, RALGPS1, RAP2B, RASAL2, RBFA, RBM17, RBM28, RIOK2, RLF, RLN2, RMND5A, RNASEL,
RORB, RPL19, RPLP0, RPLP2, RPS27L, RREB1, SAA3P, SACK1E, SAP30L-AS1, SEMA3B, SGCA, SIGLEC8, SLC25A14, SLC6A12, SLC6A2, SLC6A9, SLC9A1, SLCO1A2, SMARCB1, SNAPC3, SOX15, SPA17, SPATA2, SPINK2, SPINT3,
SSH3, STX16, STX7, SUPT20H, SYNJ2, SYT12, TBX4, TCEAL1, TF, TM4SF5, TMEM120B, TNFRSF13B, TP53I11, TP53TG5, TRIM15, TRIM62, TSC22D2, TSPYL4, TUBG2, TXNIP, UBAP2, UBE2B, UBE2D1, UBXN1, UGGT1,
UPF2, UQCRH, USP48, USP8, WAC, WAPL, WDR48, WDR55, WIPF2, WWTR1, XYLB, YES1, YWHAE, ZBTB40, ZBTB7C, ZC2HC1A, ZC2HC1C, ZC3H14, ZCWPW1, ZDHHC18, ZFR, ZNF205-AS1, ZNF236, ZNF787, ZNRF4

Down-regulated or lower (300):
ABCC8, ACAP2, ACTG2, ACTR1B, ADAM30, ADCY10, ADIPOR1, ADM, AGAP2, AIF1, ALOXE3, AMBN, AMELY, ANGPTL3, ANKRD36BP2, AOC4P, AP4S1, AQP9, ASAP3, ATF5, ATP2B2, ATP8B2, B4GALT7, BAZ2B, BEND5,
BNC1, BTF3P11, C3AR1, CACNA2D3, CAPN11, CAPN2, CCL25, CCR4, CD1C, CD1E, CD2BP2, CD320, CDH10, CDH20, CDX2, CELA2B, CEMIP2, CEP250, CEP97, CFAP74, CHAT, CHMP5, CHRM4, CHRM5, CIAO1,
CMC4, CMKLR2, CNR2, COMMD9, CPLANE1, CPTP, CRY2, CTPS2, CTRC, CYP2C19, CYP2U1, CYP3A43, DBN1, DCAF1, DCSTAMP, DDX41, DDX47, DHX38, DIAPH2-AS1, DLGAP1, DNAAF5, DNMT1, DPY19L1P1, DRC11, DSG1,
DUS2, EBF2, EDAR, EHD4, EHMT1, ELAC1, ELMO1, ENOX2, ERBB2, ERMAP, ETNK1, EXOG, EXOSC7, EYA3, EZH1, F11, FAM215A, FARS2, FASLG, FASTK, FCGR2B, FCN2, FGF6, FGFR4, FLJ11292,
FMO6P, FOXE1, FOXM1, FRMPD1, GABRA6, GABRB2, GAD2, GDF5, GJA1, GMNN, GNAS, GNPAT, GOLGA6A, GP2, GPR4, GRIK4, GRM4, GSTT4, GTPBP10, HFE, HIGD1B, HOXD12, HR44, HTR1D, HYI,
ID2B, IFNA14, IFNA2, IFNW1, IGHG1, IL1A, IL1RAPL2, IL23A, IL3, IL4, INHBC, IPO4, ITFG1, KCNMB4, KDM4D, KIF24, KIF5A, KIR3DS1, KLF1, KLHL11, KLHL12, KLHL22, KPNA5, LBR, LIN37,
LINC01963, LMAN1L, LOC100506469, LOC254896, LRRC37A4P, LRRC49, LRRC8B, LTC4S, MAGEC3, MASP1, MBD3, MED22, MGAT3, MLNR, MRAS, MRM2, MRPL22, MRPS18A, MSR1, MTMR3, MTOR, MYL6B, MYO9A, NAA80, NAGLU,
NAGPA, NCLN, NDUFAF5, NEK1, NEK3, NMBR, NOS3, NRBP1, NUBP2, NUP153, NUP205, NUP54, ONECUT1, OR2B6, OR5I1, OTC, OTUD4, PADI4, PAIP1, PCNX1, PCP4, PDE4A, PDHA2, PHF2, PITPNM3,
PLCXD1, PLSCR2, POGLUT1, POLL, POLQ, PPIAL4A, PPP2R2B, PPP2R3C, PRDM5, PRELP, PROC, PRUNE2, PSMC5, PSMD9, PSME2, PSME3IP1, PSORS1C1, QPCT, RBM19, RBMY2FP, RDH8, REEP2, REG1CP, REXO4, RFXANK,
RMDN3, RNASEH2B, RPS23, RPS28, RPUSD2, SDC1, SEC24C, SF3B3, SH3TC2, SLC9A7, SLCO1B1, SMPD1, SMYD5, SNAPC4, SOX2, SPTA1, SREK1, SSRP1, SSX2IP, STAMBPL1, STAU1, STOML2, SYK, TAB1, TAPT1,
TAS2R13, TBKBP1, TBL1Y, TDRKH, TEX41, THAP3, TLL1, TMEM8B, TMOD1, TMSB15B, TNK1, TPT1P8, TRAPPC12, TRD, TRHR, TRIM10, TRIM58, TRIP11, TSR3, TTC23, TTLL1, TUBG1, TUSC2, UBAC1, UFD1,
UNC45A, UPK3A, USH2A, USP5, VAV3, VPS41, VSIG10, VWA8, WNT6, WNT8B, YIPF1, ZFC3H1, ZKSCAN3, ZKSCAN4, ZNF197, ZNF334, ZNF35, ZNF391, ZNF408, ZNF492, ZNF573, ZNF606, ZNF780B, ZSCAN32, ZWINT
